Organism: Homo sapiens
Source: Harmonizome dataset NIBR DRUG-seq U2OS MoA Box Gene Expression Profiles
Set type: drug perturbation
Association: gene-drug perturbation associations by differential expression of gene following drug perturbation
Measurement: gene expression by RNA-seq

Increased expression (6):
LSM7, RPL37, MYL6, ATP6V0B, ROMO1, FKBP1A

Set: BB-11-XO81_10uM
Dose=10uM, 7-Hydroxy-3-(4-Methoxyphenyl)-3,4-Dihydro-2h-1,3-Benzoxazin-2-One, Macrophage Migration Inhibitory Factor (MIF) Inhibitors targeting MIF (Novartis, 11492761)
Link: https://pubchem.ncbi.nlm.nih.gov/compound/11492761
